Gene list: BRD-K45609222
Species: Homo sapiens
Database: Harmonizome dataset LINCS L1000 CMAP Chemical Perturbation Consensus Signatures
Set type: small molecule perturbation
Association: gene-small molecule associations by differential expression of gene following small molecule perturbation
Measurement: gene expression by L1000 assay

Increased expression (343):
MSRA, LGMN, ZER1, RPL6, GPRC5D, ADGRA3, PHYHIP, SLC13A3, FCGRT, SLC12A3, HAO2, PGLYRP1, GPR137, SLC22A6, SLC5A2, SCAMP5, MMP8, SLC16A6, DHDDS, HPCAL4, DEFA4, PADI2, ADAT1, CEACAM8, USP2,
CTSV, MS4A3, PLEKHJ1, XPNPEP2, TEX10, CAMP, PTH1R, KRTAP5-8, BMP8A, CRYAA, SLC30A3, NTAN1, RGS6, FPR3, RNASEL, PARM1, SFRP1, SLC4A4, RHPN1-AS1, UMOD, BPI, LRRN2, MYOM2, KIAA0513, BMX,
AAK1, APOE, LITAF, FGF1, REEP2, CTSG, KCNA4, CEBPD, DPP6, AQP2, NPHS2, NPL, PTMA, NHLH1, CPM, PARP8, SH3GL2, TREML2, GAD2, BTBD8, ATP5MF, GBA3, APOL5, PLTP, GABRD,
DNAJA4, KIR2DL1, RPS21, ZC3H7B, SLC8A2, PRKAR2B, ARSB, MT1F, CAPN3, RGL1, SLC7A9, DOC2A, RENBP, BSN, IQGAP2, VPS9D1, SIGLEC5, CPEB1, DPY19L1P1, PTN, F3, CERK, CD83, MMP9, SYT2,
SLC17A7, NECAB2, TZMP1, HLA-DOA, ICOSLG, CUBN, INPP4A, SLC25A40, FOLR2, PLD1, ZNF75D, KIR3DL1, C1orf115, BAIAP3, RNF208, KHK, HDAC11, MAGEH1, TGFA, CPED1, GRM1, MT1G, RNASE3, CAMK2B, SIGLEC7,
PAMR1, SLC9A5, RND3, SNCB, HPCAL1, TRAPPC6A, MGAT4A, ACE, HOXA4, KCNJ6, WHR1, ZNF507, GIT1, INPP5J, PLBD1, DPF1, SIGLEC1, AGAP1, PRG3, ZNF215, CACNA1I, GCK, SV2A, SLC25A14, ACP5,
NES, CACNG3, MANBA, IFNB1, SEPTIN4, B3GNT4, AQP7, LSR, IFIT2, FCER1G, DGCR5, LILRB5, CDK20, CD68, GNG3, FOXN1, RNF186, ADAMTS13, KCNMB1, CAMKV, UQCRQ, PRDM1, SERPINI1, CD59, GIPC2,
KHSRP, DMPK, PRG2, CLIC2, COL4A5, KLK12, REM1, TACC1, TP53TG1, CHEK2, CA4, DYNC1I1, PMEL, SMO, PPFIA2, ZNF839, EPX, PTAFR, PYGL, TLN2, CACNA1H, GABRA1, GABRB1, PLCL2, CA11,
ADGRG3, AKAP3, STOML1, KMO, ZC4H2, SV2B, NPAP1, SLC17A5, INE1, C14orf132, DCT, KCNJ4, NFE2L2, ARHGEF9, CASR, ECE2, MCTP1, LTF, MPP1, INPP5K, CD209, PPFIA4, KLRB1, KIF5C, MAPK10,
AMPH, MTARC1, ACTN1, AJAP1, MUC3A, BBOX1, PCNT, P2RY14, SLA, STMN4, CCRL2, KLRK1, DOCK3, SLC22A8, GPD1, LZTR1, GYPC, RAB11FIP3, A2M, ATG7, TNMD, SATB2, TMEM158, PDZK1IP1, FUT9,
IRF2BP1, YIPF2, EIPR1, ARVCF, SKAP2, MED9, SOD2, SHTN1, HMGA2, MAGEL2, GRIK5, CRISP3, SLC22A2, STUM, VAV3, PCDHGB5, RAPGEFL1, OPRK1, EDA, MGST3, MS4A4A, TSPO2, CDKN1C, NEUROD6, ANKRD34C,
ITPKB, KRT10, SLC25A11, SLC12A5, PFKFB2, MAP6D1, VWA5A, FGF9, PIP5K1C, CPNE6, RNF122, TYRP1, NALF2, CD28, RNASET2, UQCR11, TSPAN13, S100A12, XKR8, DMTN, GALR3, CYRIA, UGT2B28, PROZ, SLC7A2,
OTUB1, SCN4A, SCAND2P, PARD6A, MYL4, IL18RAP, RALYL, PSME3IP1, IFT27, SLC13A2, COXFA4, CDH12, TPCN1, VRK3, PRR36, IGSF1, TM6SF1, TRAPPC9, PSMB6, CAPN9, GET1, ATP5MG, MYL1, AP1AR, HAGH,
PGM5, ALB, LYVE1, IFFO1, APBA2, IFNA17, H2AZ1, THOP1, FCGBP, DDAH1, BEX1, RPL24, CD5L, HHLA1, ALPG, CD160, TMSB15A, CBLN1

Decreased expression (311):
VGLL3, IL3, RPS2, IL2, PSG4, WNT3, MYT1, PARVA, NEK1, GNGT1, SERPING1, SERPINA10, ITGB8, EPHA7, LMCD1, KCNH6, GABRR1, LRP6, IL4, TMEM212, ELOA2, ZNF79, LUC7L2, RAD21L1, LINC00588,
WNT2B, TRPC5, TBX6, SOX12, VWF, UXT, VTN, SP140, CMKLR2, ZDHHC8BP, NOD2, AKR1C2, GARNL3, ZNF81, PBOV1, F5, ZNF334, USH2A, HMBOX1, STK3, STAMBPL1, HIGD1B, MYO3A, PREX2, MAP4K5,
CRYBA2, ATXN1, ZNF185, AZI2, SMAD2, TAS2R10, BGN, MED13, INSL6, SPTLC3, EXOSC1, ZNF157, GP2, ADGB, VHL, C8A, POU3F4, ADH1B, CD19, SLC43A3, PON1, PMCH, ATP6V0A4, PDE6H, TSSK1B,
GGPS1, OPRM1, TENM4, PCDH11X, C6, ANP32B, ERAP1, SPO11, KANSL1L, CDC42EP3, DAB1, IL20RA, IL27RA, CUEDC1, CEPT1, RSF1, MFAP5, SH3PXD2A, TMEM74B, F9, PTCD2, CD226, LTA, MYLK3, SERPINB13,
NARS2, GNAT1, DDX60, DYNC2LI1, THBS2, IL26, TRIM22, TRPM2, ZNF80, FAM168A, LZTS1, MAP4K1, MSX2, CEP295, HOXC13, CPS1, ACVR1, IFI44, ZNF217, ADH1A, PKD2, LPAR2, ZNF41, ZBTB32, FGF12,
FAM30A, IL5, CD22, SNX29P2, PSG2, SLC4A1AP, PCDHGB4, SH2D4A, IL37, HYAL1, IL17A, IQCH, SGCG, SLAMF1, IMPG1, HTR1F, NPHP1, TBL1X, STK17B, BPNT1, KLC1, ABCA11P, EMILIN2, RSAD1, IFNAR2,
SCN10A, FMO3, AKR1C1, SRSF4, MMP27, SCN7A, CFAP68, COIL, PCYOX1L, DESI1, EDNRA, ANKRD36BP2, MORC1, MAGEB3, PAM, NLGN4Y, GNA15, KCNK15, CYSLTR1, SLC4A2, ARSJ, OR3A2, F11, CYLC2, ACOXL,
GRIK1, PSMF1, SNAI2, CD93, RAB14, RBCK1, TAP1, RFPL1, CFHR5, HS3ST3B1, FNDC3A, HERC3, CREB5, RARS2, CCL21, ZNF23, CCZ1B, BICD1, LAMA4, KNL1, CORIN, PPP4R2, GUCY1A2, POFUT1, NBN,
IL36G, GAB2, MAP2, ODAM, COL5A1, SLC4A10, CST1, ADAM3A, RS1, LLPH, CSNK2B, RFXANK, ARL15, POLR3F, PKNOX2, IL9, CD1D, BLK, AGBL3, PTPN14, VENTXP1, GP6, FOXD2, SKIC3, MGAT5,
PIGA, ANTXR1, RUFY1, NDUFAF5, NABP1, MBD1, ASIC1, CFTR, FOXA2, AFG2B, CSNK2A1, ZNF407, MCF2L2, GSC2, RPL4, DMD, DPP4, TDO2, TCP10L, GCM1, PMS2P4, SMIM7, CEACAM5, C4BPB, COL10A1,
BLTP3B, C22orf31, MTMR7, COL3A1, TXNL4B, SLC18A1, TM9SF4, F2RL3, PSMD5, OXT, RNF32, PTGIS, TBL1Y, GJA5, RAB9BP1, GNPTAB, FAM13C, HAPLN1, TPH1, COL4A3, SEMA3D, SH2D3C, PIK3CA, MKKS, MN1,
MAB21L2, FBXO42, MTREX, NPY2R, DOCK10, SIX1, SERTAD2, USP49, NEU2, LRAT, CSE1L, ELF2, ZNF506, PRPF40A, PSG1, APAF1, PNPO, ATXN3L, NID1, BTF3, HTR2C, ATP7A, EXOSC10, AP2B1, ELF4,
LUC7L3, PRB3, HSF2BP, KIF26B, MBTD1, LUM, HLTF, TRIM31, DNAJC2, GPX5, MET
